Sendai virus infection C1319860 mouse GSE10211 sample 82
Mus musculus, Enrichr library Disease Perturbations from GEO

Study: GSE10211
Set type: genes differentially expressed in disease samples or models against controls
Resource: http://www.ncbi.nlm.nih.gov/geo/

Up-regulated or higher (308):
Abracl Acadl Acod1 Acot9 Adar AI607873 Akirin1 Ammecr1l Ankfy1 Apobec1 Areg Arf4 Arg1 Atf3 Atp2a2 AU020206 AW112010 B2m B4galt3 Bcl3 Bdnf Bid Btg1 Bud31 C1ra
C9orf72 Capn5 Capza2 Casp4 Ccl2 Ccl5 Ccnd2 Ccng2 Ccrl2 Cd14 Cd47 Cdcp1 Ceacam1 Cebpd Cebpg Ch25h Chi3l1 Cish Cldn4 Clic4 Cmpk2 Comtd1 Crct1 Creld2 Csf1
Ctps1 Ctsc Ctsl Ctss Ctsz Cxcl1 Cxcl10 Cxcl2 Cxcl5 Cyba Cyp3a13 Cyp51 D17H6S56E-5 Ddit3 Defb1 Dnaaf10 Dnajb11 Dnajc10 Dnajc21 Dusp1 Dusp8 Eif1a Eif2s3y Eif6 Emp1
Ero1b Erp44 Ext1 F11r Fam20c Fgfbp1 Fip1l1 Fos Gadd45b Gbp2 Gbp3 Gch1 Gdpd3 Gfer Gk Gm4354 Gm7334 Gmppb Gpd2 Grpel2 Gtf2f1 Gtpbp2 Gtpbp4 H13 H2-D1
H2-K1 H2-K2 H2-L H2-M3 H2-Q7 H2-T11-ps H2-T22 Has2 Hbegf Hmgcs1 Hsp90b1 Hspa5 Ibtk Icam1 Ifi202b Ifi203 Ifi204 Ifi211 Ifi27 Ifi35 Ifi47 Ifih1 Ifit1 Ifit2 Ifit3
Ifitm3 Ifnb1 Ifngr2 Ifrd1 Igtp Iigp1 Ikbke Il18bp Il6 Irf1 Irf5 Irf7 Irf9 Irgm1 Irgm2 Isg15 Isg20 Jun Kctd12 Kdelr3 Klf2 Klf4 Klf6 Klf7 Krt20
Krt6a Kyat3 Laptm4a Ldlr Lgals3bp Lgals9 Lrrc59 Ly6a Mal Manf Marchf5 Mcfd2 Mpeg1 Msmo1 Mt2 Mvp Mx1 Mx2 Myd88 Nmi N4bp1 Nab1 Nectin2 Nfkb1 Nfkb2
Nfkbia Nfkbiz Nop58 Npc2 Nucb2 Nup54 Ogfr Oser1 Osmr Ostc Otud7b Pdia3 Pdia4 Pdia6 Pdzk1ip1 Peli1 Pglyrp1 Phc2 Phf23 Phlda1 Piga Pla2g4f Plat Plaur Plet1
Plin2 Plpp1 Plscr1 Plscr2 Polr2g Ppa1 Ppp1r15a Ppp4r2 Psmb10 Psmb2 Psmb8 Psmb9 Psmc6 Psme1 Psme2 Ptbp3 Ptges2 Ptgs2 Ptpn2 Pttg1ip Rabepk Ran Rasa4 Rasd1 Rassf1
Rbl1 Rbms1 Rcan1 Relb Rell1 Rhob Rhou Riox2 Rnaset2a Rnf225 Rps6ka4 Rrbp1 Rsad2 Saa3 Samhd1 Saraf Sat1 Sdc4 Sec61g Serp1 Serpinb2 Serpinb9 Sertad1 Sfn Sfr1
Shisa5 Shroom3 Slc20a1 Slc35b1 Slc35e4 Slc39a7 Slco3a1 Slfn2 Slfn4 Slpi Smad1 Snhg1 Sp100 Spint1 Spred2 Sprr1a Sqstm1 Ssr2 St3gal1 St3gal4 Stat1 Syf2 Tab2 Taf1a Tank
Tap1 Tap2 Tapbp Tbrg1 Tgif1 Tgtp1 Tmem167 Tnf Tnfaip2 Tnfrsf11b Tnfrsf1b Tnfsf10 Tnip1 Tnk2 Tor1aip2 Tor3a Trafd1 Trib3 Trim21 Trim25 Tspo Txndc9 Uba5 Uba7 Usp18
Vnn1 Vnn3 Wars1 Ywhah Zfand2a Zfand5 Zfp110 Znfx1

Down-regulated or lower (292):
Tsku Nbl1 Adi1 Cbr1 Lamtor3 Tmem123 Cyp1b1 Eci2 H2az2 Acaa2 Pip4p2 Fxyd2 Edn2 Zmynd8 Myo1d Fkbp4 Fmo3 Acadm Adh5 Ackr3 Cytip Serping1 Prdx6 Idh2 Tmem119
Lama5 Pex7 Ech1 Ctr9 Etnk1 Ncor2 Rnft1 Slc11a2 Nqo1 Ndufa8 Lta4h Chchd6 Sri Rps6ka2 Serpine1 Ramp1 Atp11a Rpa1 Slc12a7 Rnase4 Mrps21 Slc16a7 Creg1 2810043O03Rik Por
Ak1 Sacm1l Vkorc1 Smarca2 Lpp Septin10 Asah1 Lancl1 Cyb5r3 Rpl37a Ugdh Cat Bmpr1a Cbx6 Ugt1a10 Egln1 Lox Clip4 Hadhb Tspan6 Drc1 Tmem35b Lgals1 Cyp2f2 Cd164
Atp6v0d1 Xist Trim37 Acta2 Pcyox1 Tpm1 Kif9 Pitpnc1 Map1lc3b Med12 Acss1 Emb Ermp1 Acta1 Slc66a3 Gja1 Bpifb1 Rpgr Map3k1 Tspyl4 F5 Ampd3 Ugt2b34 Zc3h14 Zfp644
Uqcrc1 Nek7 Gna14 Mrps17 Myh14 Micos13 Stim1 Cyp2a5 Chpt1 Rcn2 Slc27a2 Kitl Ctps2 Zbtb20 Ift27 R3hdm1 Etfa Fam171a1 Sdhc Bnip3l Slc7a7 Wbp1l Aox1 Prkdc Lonp2
Tmprss2 Tbcel Csad Nek2 P4ha2 Prkar1a Dhrs3 Fgfr2 Chek2 Ephx1 Ranbp9 Mapk14 Atraid Tekt1 Cpne3 Rmnd5a Ivns1abp Txndc16 Bag2 Rev3l Anapc5 Actr6 Ndufv1 Angptl2 Casp6
Zscan26 Flot1 Isca1 Gpam Slc15a2 Papss2 Luc7l Cmtm8 Pon1 Sorl1 4833439L19Rik Rsph3b Ogt Tpd52l1 Scd1 Ncam1 Pgrmc1 Actg1 Cyp2s1 Vapb Scgb1a1 Dynlt1a Cpt1a Myl9 Vegfb
Lpin1 Ppdpf Aqp4 Ruvbl1 Mxd4 Gusb Zkscan14 Slc4a5 Dag1 Antxr2 Entpd5 D030029J20Rik Fars2 Dcn Ngrn Prom1 Adprm Jkamp Sppl3 Lamb2 Rfng Eid1 Gpr15lg Hnrnpr Bltp3a
Hdc Chchd10 Gyg1 Cog6 Gsta3 Lsm14b Cyb5a C79468 Galk2 GM20341 Ank3 Retsat Evi5 Ggta1 Sptan1 Sdhd Cxxc5 Ncor1 Rufy1 Arrb1 Adarb1 Nme3 Mxi1 Ldhb Mccc1
Rsu1 Angel2 Cd59a Gstk1 Sptbn1 Spsb1 Hsd17b10 Hes6 Cyp2b10 Calml4 Igf1r Ift70b Dock9 Selenbp1 Phtf1 Mphosph9 Acsl1 Oxct1 Fads1 Pdk1 Phka2 Dnai4 Cyfip2 Prkacb Ptprf
Nicn1 Tpgs2 Degs1 Mela Slc22a4 Cebpa Sh3bgrl Hsd17b4 Snapin Me1 Nrip1 Ptov1 Atp6v0e Pdcd4 Gstz1 Kif2a Maf1 BC031181 Nphp1 Alas1 Zfp281 Mt1 Golim4 Galm Npnt
Plac9 Cadm1 Nedd4l Cmbl Adh7 Acyp1 Kdelr1 Igf2r Nacc2 Eya2 Ssx2ip Cetn2 Ect2 Commd4 Cdkn1c Gm10845 Echs1
